Gene list: BD-40-EK64_0.01uM
Species: Homo sapiens
Database: Harmonizome dataset NIBR DRUG-seq U2OS MoA Box Gene Expression Profiles
Description: Dose=0.01uM, Terbuficin, LDL Antioxidants targeting ABCA1 (Novartis, 3084235)
Link: https://pubchem.ncbi.nlm.nih.gov/compound/3084235
Set type: drug perturbation
Association: gene-drug perturbation associations by differential expression of gene following drug perturbation
Measurement: gene expression by RNA-seq

Increased expression (2):
ACKR2, PPDPF

Decreased expression (1):
- DCP1A (decapping mRNA 1A)
